Organism: Homo sapiens
Source: KEA3, kinase perturbations GEO library
Content: genes that change after a single kinase is perturbed (GEO study)

Genes (300):
ID3, ZMAT3, B4GALT4, IL18, DNAJC12, UGT1A4, ALDH1A3, CYRIA, PPARG, MYL9, EPB41L4A, RHOBTB3, RIT1, IDH1, ASAP3, C6orf120, C1orf116, STAT4, SULT1B1, H1-2, SELENOP, SPTBN2, NACC2, MMP7, CLDN4,
GSE1, KRT4, PLK2, SULT1E1, CYP4B1, BBOX1, RND3, DHRS3, HPS5, DENND1B, SLC29A3, TPM1, PPIP5K2, KRT13, SETP4, SPRR2B, H2AC19, DSG3, BCAS2, SPRR1B, HOXC13, B4GALT5, USP46, CHCHD7, HOXA1,
ABHD6, PLAAT4, CRIP2, GRAMD2B, SLC35D2, NUP58, HERC6, CLIP1, CORO1A, CLDN7, FXYD3, CLDN8, BCL6, MUC1, RAPGEFL1, TRIM31, CHN1, PTS, NEDD4L, ATP6V1B1, H2BC21, SAA2, LGALS3, TAGLN, H2BC9,
TRIM22, HMOX1, CCN1, CD36, GPR137B, GPRC5A, HPGD, ACYP2, SLC48A1, MAPK6, MITF, STX12, H2BC6, NAGK, VGLL1, RAB25, NT5C2, MIR22HG, SLC16A4, GSR, NAT1, MFSD1, CRYAB, GATA3, KRT10,
TIMP2, TCEAL4, RMDN3, MOSPD1, H2BC5, WNT4, CHP1, ISG15, ABCA12, FUCA1, TMEM126B, CA2, PI3, ATOX1, RARRES1, EMP1, PADI4, AZGP1, AOC1, PCYOX1L, UGT1A10, TAF13, BOLA2, PIP4K2C, DDAH1,
IFI6, FOXA1, DNAJB14, ATP6V1G1, C3, WWC1, TRIM16, CAMK2G, KIAA0232, ARL5A, NFE2L1, AREL1, SECISBP2L, KRT23, FERMT2, LYPD3, MAFB, PSCA, AMOTL2, NR3C2, PPL, ZNF365, GLUL, SPSB1, SULT2B1,
NEK7, NEBL, IFI27, PCDHA1, TIGAR, PSMB10, RHOD, H2BC12, STARD13, ZNF750, CST6, GCLM, AKR1B10, PAK6, ZNF706, TXNRD1, CROT, SPRR1A, PADI2, C2CD2, H2BC12L, KRT16, GDPD3, RIPK4, AKTIP,
TP53I3, CYP1A1, TGM1, SLC25A20, PLAC8, HOPX, MRS2, CDR2L, MSMB, OLFML3, GBA1LP, PNMA1, KRT17, KLK10, TRAK2, TPD52L1, ALDH3B1, TACC2, LCN2, ADIRF, TTC9, STK39, PRKCD, SCEL, PXMP4,
CLDN1, MFSD6, ENC1, YIPF1, COBL, SLC16A5, NSF, ALPP, HOXA9, UBE2H, CYP1B1, SERPINB2, SLC46A3, KRT6B, DSC2, ENTPD4, BHLHE41, METRN, TM4SF1, LIN7B, ZNF185, BBLN, DNAJC15, SAMD9, OR7E14P,
ID2, SLPI, LIG4, SLC67A1, NQO1, SPAG1, S100P, TUFT1, GTPBP8, RAB11FIP1, IVL, CACNA2D3, GBP1, HACD2, GBA1, COQ10B, CD24, SYNGR2, GBP2, TSPAN31, HCAR3, CLCN3, NECAB3, CCN2, CRYBG2,
BAMBI, H2BC4, CCND1, NME5, VILL, RABGGTB, DLX2, DKK1, WDR73, SERPINB13, TM7SF2, CYB561D2, ST6GALNAC5, CD14, CLINT1, HSPB1, ACSF2, KLK7, ALDH3A1, HSD11B2, KLK6, DEFB1, ACOX3, WDR37, ELF3,
CDH16, PIR, KLK5, RETREG1, CALML5, NCF2, H2AC6, CLIC3, HPSE, CYP4F3, SLC22A5, SPIN1, MARCHF2, LXN, HSPH1, AP1M2, B3GNT2, EGR3, S100A9, PRR15L, ZNF91, CYB5A, KLK8, BTBD3, SERPINB3

Set: SYK KD HUMAN GSE16200 SAMPLE 467
